Set: BRD-K25737009_-666_HCC515_6.0_h_40.0_um
Species: Homo sapiens
Database: Harmonizome dataset LINCS L1000 CMAP Signatures of Differentially Expressed Genes for Small Molecules
Set type: small molecule perturbation
Association: gene-small molecule associations by differential expression of gene following small molecule perturbation
Measurement: gene expression by L1000 assay

Increased expression (124):
- CLDN3 (claudin 3)
- SLC7A1 (solute carrier family 7 member 1)
- RAP1GAP2 (RAP1 GTPase activating protein 2)
- IGKC (immunoglobulin kappa constant)
- HSPA13 (heat shock protein family A (Hsp70) member 13)
- AARS1 (alanyl-tRNA synthetase 1)
- PPP1R15A (protein phosphatase 1 regulatory subunit 15A)
- TNFAIP3 (TNF alpha induced protein 3)
- SERPINB2 (serpin family B member 2)
- CXCL8 (C-X-C motif chemokine ligand 8)
- IFRD1 (interferon related developmental regulator 1)
- ICAM1 (intercellular adhesion molecule 1)
- TRIB3 (tribbles pseudokinase 3)
- DNAJB1 (DnaJ heat shock protein family (Hsp40) member B1)
- JMJD6 (jumonji domain containing 6, arginine demethylase and lysine hydroxylase)
- GSE1 (Gse1 coiled-coil protein)
- PMAIP1 (phorbol-12-myristate-13-acetate-induced protein 1)
- LIF (LIF interleukin 6 family cytokine)
- HSPA6 (heat shock protein family A (Hsp70) member 6)
- MED8 (mediator complex subunit 8)
- UAP1 (UDP-N-acetylglucosamine pyrophosphorylase 1)
- CCL20 (C-C motif chemokine ligand 20)
- PFDN2 (prefoldin subunit 2)
- IGLJ3 (immunoglobulin lambda joining 3)
- SLC30A1 (solute carrier family 30 member 1)
- INHBA (inhibin subunit beta A)
- PDLIM4 (PDZ and LIM domain 4)
- SELE (selectin E)
- YARS1 (tyrosyl-tRNA synthetase 1)
- GADD45A (growth arrest and DNA damage inducible alpha)
- TNFRSF10B (TNF receptor superfamily member 10b)
- CXCL3 (C-X-C motif chemokine ligand 3)
- BIRC3 (baculoviral IAP repeat containing 3)
- DNAJB9 (DnaJ heat shock protein family (Hsp40) member B9)
- IGKV1-5 (immunoglobulin kappa variable 1-5)
- PLAU (plasminogen activator, urokinase)
- SPAG9 (sperm associated antigen 9)
- FBP1 (fructose-bisphosphatase 1)
- EGR1 (early growth response 1)
- TFF1 (trefoil factor 1)
- FOSB (FosB proto-oncogene, AP-1 transcription factor subunit)
- BHLHE40 (basic helix-loop-helix family member e40)
- CARS1 (cysteinyl-tRNA synthetase 1)
- NR4A2 (nuclear receptor subfamily 4 group A member 2)
- NIT1 (nitrilase 1)
- IGLV3-19 (immunoglobulin lambda variable 3-19)
- CHAC1 (ChaC glutathione specific gamma-glutamylcyclotransferase 1)
- DDIT4 (DNA damage inducible transcript 4)
- JUN (Jun proto-oncogene, AP-1 transcription factor subunit)
- VEGFA (vascular endothelial growth factor A)
- TSC22D3 (TSC22 domain family member 3)
- SLC3A2 (solute carrier family 3 member 2)
- DHRS2 (dehydrogenase/reductase 2)
- ARMCX3 (armadillo repeat containing X-linked 3)
- AREG (amphiregulin)
- H1-0 (H1.0 linker histone)
- CDKN1A (cyclin dependent kinase inhibitor 1A)
- GARS1 (glycyl-tRNA synthetase 1)
- SERPINE1 (serpin family E member 1)
- SMAD3 (SMAD family member 3)
- KLF2 (KLF transcription factor 2)
- CHIC2 (cysteine rich hydrophobic domain 2)
- CLDN4 (claudin 4)
- ATF4 (activating transcription factor 4)
- CEMIP (cell migration inducing hyaluronidase 1)
- ODC1 (ornithine decarboxylase 1)
- ACBD3 (acyl-CoA binding domain containing 3)
- RIPK2 (receptor interacting serine/threonine kinase 2)
- DUSP1 (dual specificity phosphatase 1)
- CSNK1E (casein kinase 1 epsilon)
- MTHFD2 (methylenetetrahydrofolate dehydrogenase (NADP+ dependent) 2, methenyltetrahydrofolate cyclohydrolase)
- IGHD (immunoglobulin heavy constant delta)
- PCK2 (phosphoenolpyruvate carboxykinase 2, mitochondrial)
- CEBPG (CCAAT enhancer binding protein gamma)
- SHB (SH2 domain containing adaptor protein B)
- PFKFB3 (6-phosphofructo-2-kinase/fructose-2,6-biphosphatase 3)
- DDX10 (DEAD-box helicase 10)
- FLNB (filamin B)
- DDIT3 (DNA damage inducible transcript 3)
- ISG20 (interferon stimulated exonuclease gene 20)
- SH3BP5 (SH3 domain binding protein 5)
- HMOX1 (heme oxygenase 1)
- GEM (GTP binding protein overexpressed in skeletal muscle)
- MAMLD1 (mastermind like domain containing 1)
- HERPUD1 (homocysteine inducible ER protein with ubiquitin like domain 1)
- BCL2A1 (BCL2 related protein A1)
- TNIP1 (TNFAIP3 interacting protein 1)
- ARHGEF2 (Rho/Rac guanine nucleotide exchange factor 2)
- ATF3 (activating transcription factor 3)
- MT1F (metallothionein 1F)
- SDC4 (syndecan 4)
- HBEGF (heparin binding EGF like growth factor)
- IL6 (interleukin 6)
- CSGALNACT2 (chondroitin sulfate N-acetylgalactosaminyltransferase 2)
- G0S2 (G0/G1 switch 2)
- VCAM1 (vascular cell adhesion molecule 1)
- PHLDA1 (pleckstrin homology like domain family A member 1)
- HPCAL1 (hippocalcin like 1)
- CYB561 (cytochrome b561)
- IER2 (immediate early response 2)
- SARS1 (seryl-tRNA synthetase 1)
- IGKV4-1 (immunoglobulin kappa variable 4-1)
- ANPEP (alanyl aminopeptidase, membrane)
- CLDN7 (claudin 7)
- STC2 (stanniocalcin 2)
- GRB10 (growth factor receptor bound protein 10)
- LARP6 (La ribonucleoprotein 6, translational regulator)
- AKT3 (AKT serine/threonine kinase 3)
- SOX9 (SRY-box transcription factor 9)
- CXCL2 (C-X-C motif chemokine ligand 2)
- NFIL3 (nuclear factor, interleukin 3 regulated)
- IGHM (immunoglobulin heavy constant mu)
- ASNS (asparagine synthetase (glutamine-hydrolyzing))
- IER5 (immediate early response 5)
- XBP1 (X-box binding protein 1)
- STX1A (syntaxin 1A)
- UPP1 (uridine phosphorylase 1)
- NFKBIA (NFKB inhibitor alpha)
- GFPT2 (glutamine--fructose-6-phosphate transaminase 2)
- FHL2 (four and a half LIM domains 2)
- 1060P11.3
- CTBP2 (C-terminal binding protein 2)
- RELB (RELB proto-oncogene, NF-kB subunit)
- SLC2A3 (solute carrier family 2 member 3)

Decreased expression (69):
- PROS1 (protein S)
- ICMT (isoprenylcysteine carboxyl methyltransferase)
- ALDH1A1 (aldehyde dehydrogenase 1 family member A1)
- C3 (complement C3)
- EFEMP1 (EGF-like fibulin extracellular matrix protein 1)
- IMPA2 (inositol monophosphatase 2)
- TMEM97 (transmembrane protein 97)
- TNS3 (tensin 3)
- CAV2 (caveolin 2)
- CFI (complement factor I)
- GLUL (glutamate-ammonia ligase)
- STMN1 (stathmin 1)
- CRIM1 (cysteine rich transmembrane BMP regulator 1)
- FZD2 (frizzled class receptor 2)
- AKR1C3 (aldo-keto reductase family 1 member C3)
- DMD (dystrophin)
- MCM3 (minichromosome maintenance complex component 3)
- CCNA2 (cyclin A2)
- FBLN1 (fibulin 1)
- COL4A5 (collagen type IV alpha 5 chain)
- PUDP (pseudouridine 5'-phosphatase)
- NUSAP1 (nucleolar and spindle associated protein 1)
- SLPI (secretory leukocyte peptidase inhibitor)
- SEMA3F (semaphorin 3F)
- TOP2A (DNA topoisomerase II alpha)
- COL4A1 (collagen type IV alpha 1 chain)
- PRSS23 (serine protease 23)
- SLC6A8 (solute carrier family 6 member 8)
- CA2 (carbonic anhydrase 2)
- TIPARP (TCDD inducible poly(ADP-ribose) polymerase)
- TFRC (transferrin receptor)
- LAPTM4B (lysosomal protein transmembrane 4 beta)
- CAV1 (caveolin 1)
- FGB (fibrinogen beta chain)
- LMO2 (LIM domain only 2)
- ALDH3A1 (aldehyde dehydrogenase 3 family member A1)
- RBP1 (retinol binding protein 1)
- RRM2 (ribonucleotide reductase regulatory subunit M2)
- GJA1 (gap junction protein alpha 1)
- ATAD2 (ATPase family AAA domain containing 2)
- MUC16 (mucin 16, cell surface associated)
- THBS1 (thrombospondin 1)
- AMFR (autocrine motility factor receptor)
- LAMP3 (lysosome associated membrane protein 3)
- TSPAN12 (tetraspanin 12)
- ANXA4 (annexin A4)
- H1-2 (H1.2 linker histone, cluster member)
- TNFSF10 (TNF superfamily member 10)
- MCOLN1 (mucolipin TRP cation channel 1)
- CP (ceruloplasmin)
- B3GNT1
- FGFR3 (fibroblast growth factor receptor 3)
- CCNF (cyclin F)
- LYPD1 (LY6/PLAUR domain containing 1)
- FABP5 (fatty acid binding protein 5)
- NEDD9 (neural precursor cell expressed, developmentally down-regulated 9)
- SNX10 (sorting nexin 10)
- SLC39A8 (solute carrier family 39 member 8)
- PALMD (palmdelphin)
- FGG (fibrinogen gamma chain)
- LAMB1 (laminin subunit beta 1)
- EIF1AX (eukaryotic translation initiation factor 1A X-linked)
- TBC1D8 (TBC1 domain family member 8)
- CD14 (CD14 molecule)
- GPNMB (glycoprotein nmb)
- SELENOP (selenoprotein P)
- ATF5 (activating transcription factor 5)
- TF (transferrin)
- DPYD (dihydropyrimidine dehydrogenase)
